Gene set: rosiglitazone-1174
Species: Homo sapiens
Database: Harmonizome dataset CMAP Signatures of Differentially Expressed Genes for Small Molecules
Set type: small molecule perturbation
Association: gene-small molecule associations by differential expression of gene following small molecule perturbation
Measurement: gene expression by microarray

Increased expression (100):
- ADAMTS1 (ADAM metallopeptidase with thrombospondin type 1 motif 1)
- AGGF1 (angiogenic factor with G-patch and FHA domains 1)
- ALDH3A1 (aldehyde dehydrogenase 3 family member A1)
- ANK1 (ankyrin 1)
- AP1S1 (adaptor related protein complex 1 subunit sigma 1)
- ARHGAP33 (Rho GTPase activating protein 33)
- ARID1A (AT-rich interaction domain 1A)
- ARNT (aryl hydrocarbon receptor nuclear translocator)
- ASPSCR1 (ASPSCR1 tether for SLC2A4, UBX domain containing)
- ATP6V0A1 (ATPase H+ transporting V0 subunit a1)
- B9D1 (B9 domain containing 1)
- BAX (BCL2 associated X, apoptosis regulator)
- C1orf159 (chromosome 1 open reading frame 159)
- CCDC93 (CCC complex scaffolding subunit CCDC93)
- CCSER2 (coiled-coil serine rich protein 2)
- CD36 (CD36 molecule (CD36 blood group))
- CD6 (CD6 molecule)
- CHMP6 (charged multivesicular body protein 6)
- CHRND (cholinergic receptor nicotinic delta subunit)
- CIDEC (cell death inducing DFFA like effector c)
- CRYGC (crystallin gamma C)
- CTDNEP1 (CTD nuclear envelope phosphatase 1)
- DCTN2 (dynactin subunit 2)
- DMAC2 (distal membrane arm assembly component 2)
- DNAJB12 (DnaJ heat shock protein family (Hsp40) member B12)
- EHD1 (EH domain containing 1)
- ERLIN2 (ER lipid raft associated 2)
- EXOC7 (exocyst complex component 7)
- FBXL7 (F-box and leucine rich repeat protein 7)
- FCAR (Fc alpha receptor)
- FCMR (Fc mu receptor)
- FKBP8 (FKBP prolyl isomerase 8)
- FLRT2 (fibronectin leucine rich transmembrane protein 2)
- FOSL2 (FOS like 2, AP-1 transcription factor subunit)
- FZD7 (frizzled class receptor 7)
- GJA4 (gap junction protein alpha 4)
- GK (glycerol kinase)
- GM2A (ganglioside GM2 activator)
- HIF1AN (hypoxia inducible factor 1 subunit alpha inhibitor)
- ID4 (inhibitor of DNA binding 4)
- IL11RA (interleukin 11 receptor subunit alpha)
- INO80B (INO80 complex subunit B)
- IRX5 (iroquois homeobox 5)
- LAMP1 (lysosome associated membrane protein 1)
- LILRB3 (leukocyte immunoglobulin like receptor B3)
- MAP1A (microtubule associated protein 1A)
- MAX (MYC associated transcriptional regulator X)
- MCM9 (minichromosome maintenance 9 homologous recombination repair factor)
- MLN (motilin)
- MSRB2 (methionine sulfoxide reductase B2)
- MTHFR (methylenetetrahydrofolate reductase)
- MTHFSD (methenyltetrahydrofolate synthetase domain containing)
- MTMR12 (myotubularin related protein 12)
- NPIPB3 (nuclear pore complex interacting protein family member B3)
- NTSR1 (neurotensin receptor 1)
- PCM1 (pericentriolar material 1)
- PDE4DIP (phosphodiesterase 4D interacting protein)
- PDLIM7 (PDZ and LIM domain 7)
- PDPK1 (3-phosphoinositide dependent protein kinase 1)
- PHTF2 (putative homeodomain transcription factor 2)
- PPP3R1 (protein phosphatase 3 regulatory subunit B, alpha)
- PRSS53 (serine protease 53)
- PTAFR (platelet activating factor receptor)
- PTGES2 (prostaglandin E synthase 2)
- PTK2 (protein tyrosine kinase 2)
- PTN (pleiotrophin)
- RAB40B (RAB40B, member RAS oncogene family)
- RAB6A (RAB6A, member RAS oncogene family)
- RAPGEF2 (Rap guanine nucleotide exchange factor 2)
- RASGRP2 (RAS guanyl releasing protein 2)
- RGS3 (regulator of G protein signaling 3)
- RPL35A (ribosomal protein L35a)
- RPS6KA4 (ribosomal protein S6 kinase A4)
- SAG (S-antigen visual arrestin)
- SFI1 (SFI1 centrin binding protein)
- SHFL (shiftless antiviral inhibitor of ribosomal frameshifting)
- SIGLEC7 (sialic acid binding Ig like lectin 7)
- SLC10A3 (solute carrier family 10 member 3)
- SLC16A4 (solute carrier family 16 member 4)
- SLC25A4 (solute carrier family 25 member 4)
- SLC35A2 (solute carrier family 35 member A2)
- SLC35B1 (solute carrier family 35 member B1)
- SPN (sialophorin)
- ST8SIA5 (ST8 alpha-N-acetyl-neuraminide alpha-2,8-sialyltransferase 5)
- SULT1A2 (sulfotransferase family 1A member 2)
- SULT4A1 (sulfotransferase family 4A member 1)
- TAS2R1 (taste 2 receptor member 1)
- TEC (tec protein tyrosine kinase)
- TEX15 (testis expressed 15, meiosis and synapsis associated)
- TEX261 (testis expressed 261)
- TFAP2B (transcription factor AP-2 beta)
- TOP3A (DNA topoisomerase III alpha)
- TPD52 (tumor protein D52)
- TRIM25 (tripartite motif containing 25)
- TSPAN2 (tetraspanin 2)
- VPS13C (vacuolar protein sorting 13 homolog C)
- YKT6 (YKT6 vesicular SNARE protein)
- ZNF174 (zinc finger protein 174)
- ZNF250 (zinc finger protein 250)
- ZNF493 (zinc finger protein 493)

Decreased expression (97):
- RPL13P5 (ribosomal protein L13 pseudogene 5)
- IFI6 (interferon alpha inducible protein 6)
- WASF3 (WASP family member 3)
- DTX4 (deltex E3 ubiquitin ligase 4)
- RNF167 (ring finger protein 167)
- PIK3C2B (phosphatidylinositol-4-phosphate 3-kinase catalytic subunit type 2 beta)
- ADTRP (androgen dependent TFPI regulating protein)
- CHAC1 (ChaC glutathione specific gamma-glutamylcyclotransferase 1)
- COG4 (component of oligomeric golgi complex 4)
- ARHGEF10L (Rho guanine nucleotide exchange factor 10 like)
- TULP4 (TUB like protein 4)
- ZNF85 (zinc finger protein 85)
- AHCTF1 (AT-hook containing transcription factor 1)
- RGS19 (regulator of G protein signaling 19)
- ASTE1 (asteroid structure-specific endonuclease 1)
- NRBP1 (nuclear receptor binding protein 1)
- CAPN15 (calpain 15)
- ARID3B (AT-rich interaction domain 3B)
- ZNF528 (zinc finger protein 528)
- ZNF574 (zinc finger protein 574)
- BTBD3 (BTB domain containing 3)
- XPNPEP3 (X-prolyl aminopeptidase 3)
- NABP2 (nucleic acid binding protein 2)
- XPC (XPC complex subunit, DNA damage recognition and repair factor)
- MICALL2 (MICAL like 2)
- FOXN2 (forkhead box N2)
- SPIDR (scaffold protein involved in DNA repair)
- RAB3IL1 (RAB3A interacting protein like 1)
- USP5 (ubiquitin specific peptidase 5)
- H1-4 (H1.4 linker histone, cluster member)
- H2AC25 (H2A clustered histone 25)
- GSDME (gasdermin E)
- SLC27A5 (solute carrier family 27 member 5)
- PIM1 (Pim-1 proto-oncogene, serine/threonine kinase)
- MORC3 (MORC family CW-type zinc finger 3)
- ZBTB48 (zinc finger and BTB domain containing 48)
- AEN (apoptosis enhancing nuclease)
- IMPDH1 (inosine monophosphate dehydrogenase 1)
- ZMAT5 (zinc finger matrin-type 5)
- ANO10 (anoctamin 10)
- PRRG4 (proline rich and Gla domain 4)
- ARG1 (arginase 1)
- PPDPF (pancreatic progenitor cell differentiation and proliferation factor)
- SUOX (sulfite oxidase)
- PCYT2 (phosphate cytidylyltransferase 2, ethanolamine)
- NR1H2 (nuclear receptor subfamily 1 group H member 2)
- TEDC2 (tubulin epsilon and delta complex 2)
- ZNF665 (zinc finger protein 665)
- TRIM36 (tripartite motif containing 36)
- VPS33A (VPS33A core subunit of CORVET and HOPS complexes)
- ZNF813 (zinc finger protein 813)
- CDKN1A (cyclin dependent kinase inhibitor 1A)
- DYNC2H1 (dynein cytoplasmic 2 heavy chain 1)
- SPI1 (Spi-1 proto-oncogene)
- ANKZF1 (ankyrin repeat and zinc finger peptidyl tRNA hydrolase 1)
- GPR27 (G protein-coupled receptor 27)
- RNF122 (ring finger protein 122)
- RSPH14 (radial spoke head 14 homolog)
- ST3GAL5 (ST3 beta-galactoside alpha-2,3-sialyltransferase 5)
- XKR8 (XK related 8)
- RWDD3 (RWD domain containing 3)
- FCGR2B (Fc gamma receptor IIb)
- ZNF506 (zinc finger protein 506)
- POLD4 (DNA polymerase delta 4, accessory subunit)
- GCH1 (GTP cyclohydrolase 1)
- ANKRD36 (ankyrin repeat domain 36)
- INPP5F (inositol polyphosphate-5-phosphatase F)
- WWC2 (WW and C2 domain containing 2)
- UBQLN4 (ubiquilin 4)
- RGS13 (regulator of G protein signaling 13)
- TRIP10 (thyroid hormone receptor interactor 10)
- ELP6 (elongator acetyltransferase complex subunit 6)
- MRPL44 (mitochondrial ribosomal protein L44)
- IFT81 (intraflagellar transport 81)
- ZNF248 (zinc finger protein 248)
- MACF1 (microtubule actin crosslinking factor 1)
- RAD54L2 (RAD54 like 2)
- HDAC4 (histone deacetylase 4)
- HIVEP1 (HIVEP zinc finger 1)
- CA5BP1 (carbonic anhydrase 5B pseudogene 1)
- DHRS3 (dehydrogenase/reductase 3)
- RIC8B (RIC8 guanine nucleotide exchange factor B)
- TNFRSF12A (TNF receptor superfamily member 12A)
- THOP1 (thimet oligopeptidase 1)
- PPP4R3B (protein phosphatase 4 regulatory subunit 3B)
- MUL1 (mitochondrial E3 ubiquitin protein ligase 1)
- SCRN3 (secernin 3)
- SNIP1 (Smad nuclear interacting protein 1)
- GPR22 (G protein-coupled receptor 22)
- ZNF212 (zinc finger protein 212)
- NSMF (NMDA receptor synaptonuclear signaling and neuronal migration factor)
- RASSF1 (Ras association domain family member 1)
- KRI1 (KRI1 homolog)
- CDK5 (cyclin dependent kinase 5)
- GSTCD (glutathione S-transferase C-terminal domain containing)
- FUZ (fuzzy planar cell polarity protein)
- ZDHHC11 (zDHHC palmitoyltransferase 11)
